# CRCGN015_MCF10A.WT.HP_24H:L12

Organism: Homo sapiens
Source: Harmonizome dataset Carcinogenome Chemical Perturbation Carcinogenicity Signatures
Set type: small molecule perturbation
Association: gene-small molecule perturbation associations by differential expression of gene following small molecule perturbation
Measurement: gene expression by L1000 assay

resorcinol 10.81 um perturbation at 24 h in MCF10A.WT.HP (Carcinogenome)

Increased expression (8):
ST3GAL5, ID2, AGR2, GATA2, WIF1, NR1H2, KLHL9, SGCB

Decreased expression (14):
POLR2I CDC45 PPP2R5E C2CD5 ENOPH1 MSN TENT4A OXA1L VAT1 PSMB8 THAP11 ATP11B VPS28 KLC3
